# DCLK3

Organism: Homo sapiens
Source: Harmonizome dataset LINCS L1000 CMAP CRISPR Knockout Consensus Signatures
Set type: gene perturbation
Association: gene-gene associations by differential expression of gene A following perturbation of gene B
Measurement: gene expression by L1000 assay

doublecortin-like kinase 3.  (NCBI Entrez Gene Database, 85443)

Increased expression (249):
PCNA, LTF, LCN2, VCAM1, S100P, SLPI, ANXA3, GALNT3, GPX3, TM4SF1, SOX9, CRISP3, ALDH1A3, SLC25A46, TPD52L1, TOB1, TCN1, ANKRD10, NUPR1, HSPB8, TSPAN8, BGN, ALDH1A1, LYZ, PLBD1,
CFB, RRAGD, KLK10, IL32, NCK1, DEFA4, DCK, CXCL10, CXCL6, C1S, DHRS7, MSLN, ALOX5, WIPI1, PLAAT3, GREM1, RARRES1, MAP7, DEFB1, CLU, HSPA1A, CEACAM6, PDZK1IP1, ADIRF, MGLL,
CLDN10, SULT1C2, HMGCS1, RGS5, MGP, ALDH2, CA2, BBOX1, SLC31A2, CAMP, LGALS4, GCH1, G0S2, TRIB3, BICC1, TMEM243, ZNF185, WIPF1, S100A9, MAL, GATM, SGCE, S100A12, PERP, MFAP5,
CYFIP2, RGS13, CXCL5, CDKN1A, AKAP12, SLC1A1, SLC18A1, STK39, KLK11, PRSS3, HDDC2, TCF4, AGR2, TNIP1, MAGEA3, NSFL1C, SULF1, AKR1C3, BPI, HMGN3, MLF1, ASNS, SLC12A2, GPNMB, NIBAN1,
ELK3, CEACAM8, GRN, FXYD2, CXCL1, ANXA4, C1R, IL15, CREM, CXCL11, TNFAIP2, DOK5, CRYAB, IFT57, SH3TC1, PROM1, TRIM29, CSTA, GSTP1, EVA1B, IL6ST, MOB4, CX3CL1, CLIC5, LAMTOR3,
MICB, FOLR1, KLK8, ZBED2, MALT1, BDH2, ALG5, BIRC3, ECM1, SC5D, QPRT, THBS2, TGM1, RHCG, CD34, KCNJ16, KCTD12, C21orf91, COL6A2, GALNT6, BAZ2B, SNRPB, ARNT2, ZEB1, SERPINE2,
AZGP1, KDELR3, ROBO1, MYO6, TAP1, SAR1B, GARS1, SF3B5, SLC38A6, NOP56, CDS2, SLC38A1, SERPINB2, IDI1, IQCK, CLEC2B, IL17RB, PSCA, DDRGK1, MET, CLINT1, MRPL18, HSPE1, DCHS1, POMZP3,
ISCU, GSTA1, LAMC2, PCOLCE, MSMO1, CHPT1, PEX3, KLHL9, COL9A3, TSPAN12, LTB, RABEP2, FRMD4B, SERPINB5, PEPD, PANK2, HLA-DPA1, SOBP, PI3, PXDC1, ME1, IGFBP2, KIF16B, XIC, DKK1,
IFI30, KLK7, RND3, DAXX, HAT1, DMTF1, RGS1, MGAM, TBC1D16, KRCC1, GAREM1, PMAIP1, GTF3A, CLC, SOCS2, TBP, NPL, MMP9, TIMP1, MAGEA4, HSPA2, EMC7, COX7A1, H2BC5, SPRY2,
HOXD3, HBD, KRT15, FMOD, SOCS1, TFPI2, PSMB10, UPK1B, TUBA4A, SQSTM1, CGRRF1, CCDC6, COG2, NRBF2, POLDIP2, RPS27L, FABP4, IDH3B, SNRPB2, DAB2, BTF3P11, CD58, LGALS3, VNN1

Decreased expression (250):
NELL2, BEX1, MBOAT7, NVL, ENO2, CCNB1, HMGB3, IFI6, NKX2-1, LMO3, CALCA, LGALS13, NRIP3, MATN2, PCP4, TMEM158, THBS1, EREG, TCTA, COL4A5, APLP2, SFTPA2, NEFH, LYN, RPS4Y1,
MICAL2, EXPH5, OPN3, LPCAT1, SFTPB, DHFR, TUBB2A, SLC5A6, KDM5D, PUF60, DDX3Y, SEMA4C, NETO2, AHNAK, SIRT3, MBL2, NAV2, MAP2K6, PLP1, GTF2H3, EIF1AY, SRC, PRKDC, RAI14, MAOA,
TFF3, RTN1, NOTCH2NLA, MS4A12, VEGFA, HLA-DQA1, DIRAS3, CXADR, CIT, TOX3, ZNF160, CYP2B6, MLPH, YWHAH, NR1D2, ZNF721, FGL1, GPM6B, NPIPB3, PIM1, PTPRE, PRR11, E2F2, ATP2B4, SORD,
SERPIND1, SYT1, DCAF16, XPO7, ENC1, TENM1, PRKCB, ATP1A1, HELLS, CPS1, CRLF1, RHOBTB3, CNTN1, BCHE, CA4, CEP15, VDAC1, ZW10, GSE1, PEG3, LAPTM4B, ITIH2, PLS3, DCT, BPIFA1,
FAXDC2, ENTREP1, KRAS, PID1, APOD, ABHD2, DSP, DPY19L1, TGFBR3, CYP1A2, DKFZP586I1420, SLC16A1, RANBP1, PGAM1, SNAP25, GAD1, SLC25A37, PBX3, TAF15, QSOX1, NANOG, KDM1A, FN1, CHST1, C4BPA,
CPM, APOC2, NCAM1, CD99, TARDBP, HAL, FBXO28, UBE3C, NPY1R, USP9Y, RTN3, NUCKS1, CYP2A6, PCNT, CELF1, SPOCK1, PCYOX1, CHKB, CAMK2N1, ZG16, GATAD2A, MT1X, ZNF451, TYR, EPAS1,
CERT1, GREB1, GUSBP3, PIK3R1, RXRA, HAUS2, FASN, STEAP3, AP3M2, PARP1, ADGRE1, NFAT5, INA, CAPRIN2, LMNB1, FGG, PRR7, CAMK2B, FGF9, WNT5A, JARID2, FOXA1, GCLC, SLC26A3, AKR1B1,
NRN1, ENPP1, ATP6V1B2, ALCAM, FBXW12, POLR2J4, VCL, DEGS1, LMNB2, NUP133, VSNL1, DHDDS, ELAPOR1, PIMREG, CX3CR1, CCZ1B, SMYD2, RFC5, PARM1, NID2, ATP8B4, GTF2H2B, ADNP2, SFTPC, CENPF,
GPR37, A2M, PHLDA2, DNMT3B, LEFTY1, EPHA4, EIF5A, AQP9, FUS, CCNB2, UGT2B17, SV2B, KAT6A, KIF20A, NRGN, CTNNB1, SCUBE2, KPNA6, CHD1L, FCGBP, RPS28, CD9, MIA3, CDC20, SERPINA1,
SFN, PRC1, SUN2, OAZ2, ABHD6, ADORA2B, SINHCAF, APOA2, TTTY15, KCNN2, MYBPC1, HPGD, DIP2A, UBE2G2, LRP4, DPYD, ATP8B1, NTS, F3, AQP8, ABCG2, AP1S2, NID1, TIMELESS, PSMA1

Link: https://ncbi.nlm.nih.gov/gene/85443
